# Anamorelin

Organism: Homo sapiens
Source: Enrichr library Proteomics Drug Atlas 2023
Set type: proteins whose abundance changes after treatment with a compound
Resource: https://www.nature.com/articles/s41587-022-01539-0

Up-regulated or higher (147):
ACAT2 ACVR1B ALDOC ANKRD22 ANO8 ANTXR1 APOB ARAP2 ARHGAP45 AZI2 B2M B4GALT5 BBS4 BCL7A BMERB1 BMPR1A BMPR1B CACNB3 CALCOCO2 CCDC102A CCDC112 CCDC170 CD63 CDK2AP1 CDK6
CEP55 CNNM1 COL17A1 CTNND2 CYP1A1 CYP24A1 CYP51A1 DBI DHCR24 DHCR7 DIPK1A ELOF1 F2RL1 FADS1 FAM76A FAR1 FDFT1 FDPS FEM1A FIZ1 FSTL1 FTL FZD2 GABARAPL2 GRN
H6PD HAS3 HMBOX1 HMGCR HMGCS1 HSD17B7 HYLS1 IDI1 IFITM3 IFNGR1 IRF2 IRF5 ITGB1BP1 ITM2B ITM2C JOSD1 KIAA0513 LMBRD1 LOXL2 LRP10 LSM1 LSS LZTS1 MAP1LC3B2 MAP3K6
MSMO1 MVD MVK MYH15 MYL9 NBR1 NCOA4 NDFIP1 NEU1 NOVA1 OSBPL7 OTC PBXIP1 PCDH1 PCMTD1 PDCD4 PDE4DIP PIR PJA2 PLOD2 PPP2R5C PPTC7 PSMB10 PTP4A2 PTPN13
PTRHD1 PXYLP1 RCOR2 RGS12 RNF145 RNF149 RTN4R SC5D SCARA3 SCD SDCBP SEMA4B SERINC5 SIGIRR SLC1A3 SLC25A30 SLC38A2 SLC4A3 SMARCA2 SNTA1 SOX4 SP110 SQLE SQSTM1 SREBF2
SS18 SYNE4 SYTL4 TAX1BP1 TCF7 TEX15 TIMM13 TIMP2 TMEM177 TMEM59 TPK1 TRIM2 TSPAN3 TXNDC15 TYRO3 UGCG VWA1 VWA5B2 ZBTB45 ZNF618 ZNF654 ZNF711

Down-regulated or lower (139):
- P4HA1 (prolyl 4-hydroxylase subunit alpha 1)
- MYBBP1A (MYB binding protein 1a)
- CTDSPL2 (CTD small phosphatase like 2)
- MIIP (migration and invasion inhibitory protein)
- PPIG (peptidylprolyl isomerase G)
- GPATCH8 (G-patch domain containing 8)
- GPATCH4 (G-patch domain containing 4 (gene/pseudogene))
- PIP (prolactin induced protein)
- MRPL34 (mitochondrial ribosomal protein L34)
- RPL6 (ribosomal protein L6)
- SURF6 (surfeit 6)
- MDK (midkine)
- CHD6 (chromodomain helicase DNA binding protein 6)
- RPL36A (ribosomal protein L36a)
- SCAF11 (SR-related CTD associated factor 11)
- HMGN1 (high mobility group nucleosome binding domain 1)
- DDX18 (DEAD-box helicase 18)
- LLPH (LLP homolog, long-term synaptic facilitation factor)
- SRRM2 (serine/arginine repetitive matrix 2)
- AURKAIP1 (aurora kinase A interacting protein 1)
- F8 (coagulation factor VIII)
- MRPL35 (mitochondrial ribosomal protein L35)
- LYAR (Ly1 antibody reactive)
- RPL37 (ribosomal protein L37)
- CHD4 (chromodomain helicase DNA binding protein 4)
- CCDC71 (coiled-coil domain containing 71)
- MARCKSL1 (MARCKS like 1)
- KNOP1 (lysine rich nucleolar protein 1)
- RPL29 (ribosomal protein L29)
- NKAP (NFKB activating protein)
- TAF3 (TATA-box binding protein associated factor 3)
- HMGN4 (high mobility group nucleosomal binding domain 4)
- ZCCHC17 (zinc finger CCHC-type containing 17)
- CHTOP (chromatin target of PRMT1)
- RPL36AL (ribosomal protein L36a like)
- SREK1 (splicing regulatory glutamic acid and lysine rich protein 1)
- ANKRD11 (ankyrin repeat domain 11)
- SNRNP70 (small nuclear ribonucleoprotein U1 subunit 70)
- SBSN (suprabasin)
- PLEKHG5 (pleckstrin homology and RhoGEF domain containing G5)
- ALS2CL (ALS2 C-terminal like)
- NACA (nascent polypeptide associated complex subunit alpha)
- DIXDC1 (DIX domain containing 1)
- NUCKS1 (nuclear casein kinase and cyclin dependent kinase substrate 1)
- XPC (XPC complex subunit, DNA damage recognition and repair factor)
- PSEN2 (presenilin 2)
- IFT54 (intraflagellar transport 54)
- SRRM1 (serine and arginine repetitive matrix 1)
- ZC3H4 (zinc finger CCCH-type containing 4)
- DAAM1 (dishevelled associated activator of morphogenesis 1)
- NKTR (natural killer cell triggering receptor)
- UTP23 (UTP23 small subunit processome component)
- UTP3 (UTP3 small subunit processome component)
- RPL7 (ribosomal protein L7)
- HMGA1 (high mobility group AT-hook 1)
- RPL13A (ribosomal protein L13a)
- HMGN3 (high mobility group nucleosomal binding domain 3)
- RPL36 (ribosomal protein L36)
- ZRSR2 (zinc finger CCCH-type, RNA binding motif and serine/arginine rich 2)
- RPL19 (ribosomal protein L19)
- RPL35 (ribosomal protein L35)
- SNIP1 (Smad nuclear interacting protein 1)
- NKAPD1 (NKAP domain containing 1)
- H1-4 (H1.4 linker histone, cluster member)
- PIK3C2B (phosphatidylinositol-4-phosphate 3-kinase catalytic subunit type 2 beta)
- SGSH (N-sulfoglucosamine sulfohydrolase)
- RPL34 (ribosomal protein L34)
- RBMX2 (RNA binding motif protein X-linked 2)
- RPL15 (ribosomal protein L15)
- CHD3 (chromodomain helicase DNA binding protein 3)
- PRP4K (pre-mRNA processing factor kinase PRP4K)
- H1-3 (H1.3 linker histone, cluster member)
- BCORL1 (BCL6 corepressor like 1)
- GNL2 (G protein nucleolar 2)
- RPL28 (ribosomal protein L28)
- SCAF1 (SR-related CTD associated factor 1)
- H4C1 (H4 clustered histone 1)
- CTSL (cathepsin L)
- H1-2 (H1.2 linker histone, cluster member)
- RPL31 (ribosomal protein L31)
- DDX21 (DExD-box helicase 21)
- NCBP2AS2 (NCBP2 antisense 2 (head to head))
- CIC (capicua transcriptional repressor)
- PNN (pinin, desmosome associated protein)
- CHD7 (chromodomain helicase DNA binding protein 7)
- H1-5 (H1.5 linker histone, cluster member)
- SON (SON DNA and RNA binding protein)
- TCOF1 (treacle ribosome biogenesis factor 1)
- H1-0 (H1.0 linker histone)
- CHD5 (chromodomain helicase DNA binding protein 5)
- SRSF11 (serine and arginine rich splicing factor 11)
- PPP1R15A (protein phosphatase 1 regulatory subunit 15A)
- NOL12 (nucleolar protein 12)
- RSL1D1 (ribosomal L1 domain containing 1)
- MDC1 (mediator of DNA damage checkpoint 1)
- AZGP1 (alpha-2-glycoprotein 1, zinc-binding)
- APOBEC3G (apolipoprotein B mRNA editing enzyme catalytic subunit 3G)
- RRBP1 (ribosome binding protein 1)
- RPL32 (ribosomal protein L32)
- FAU (FAU ubiquitin like and ribosomal protein S30 fusion)
- TSPYL4 (TSPY like 4)
- NOP53 (NOP53 ribosome biogenesis factor)
- DDX50 (DExD-box helicase 50)
- TTF1 (transcription termination factor 1)
- TMEM263 (transmembrane protein 263)
- RRP1 (ribosomal RNA processing 1)
- PNISR (PNN interacting serine and arginine rich protein)
- COXFA4 (cytochrome c oxidase associated subunit FA4)
- KDELR1 (KDEL endoplasmic reticulum protein retention receptor 1)
- PDS5B (PDS5 cohesin associated factor B)
- RABL6 (RAB, member RAS oncogene family like 6)
- CEP89 (centrosomal protein 89)
- AKAP17A (A-kinase anchoring protein 17A)
- HMGN2 (high mobility group nucleosomal binding domain 2)
- AP3D1 (adaptor related protein complex 3 subunit delta 1)
- RABIF (RAB interacting factor)
- MTDH (metadherin)
- ZC3H13 (zinc finger CCCH-type containing 13)
- MRPL20 (mitochondrial ribosomal protein L20)
- DENND4B (DENN domain containing 4B)
- PHRF1 (PHD and ring finger domains 1)
- ARL6IP4 (ARF like GTPase 6 interacting protein 4)
- TOP1 (DNA topoisomerase I)
- BRIX1 (biogenesis of ribosomes BRX1)
- RPL7A (ribosomal protein L7a)
- ALG3 (ALG3 alpha-1,3- mannosyltransferase)
- RPL4 (ribosomal protein L4)
- RPS6 (ribosomal protein S6)
- HMGA2 (high mobility group AT-hook 2)
- MAK16 (MAK16 homolog)
- ZNF799 (zinc finger protein 799)
- RPL13 (ribosomal protein L13)
- FTSJ3 (FtsJ RNA 2'-O-methyltransferase 3)
- ITPR2 (inositol 1,4,5-trisphosphate receptor type 2)
- RPL18 (ribosomal protein L18)
- RRS1 (regulator of ribosome synthesis 1)
- EIF5B (eukaryotic translation initiation factor 5B)
- PRPF38B (pre-mRNA processing factor 38B)
- RBBP6 (RB binding protein 6, ubiquitin ligase)
